# Maf Mafb-Sirnas M-Csf-Derived Macrophages GSE155719 1

Organism: Homo sapiens
Source: Enrichr library RNAseq Automatic GEO Signatures Human
Set type: genes differentially expressed between conditions of a GEO RNA-seq study

Up-regulated or higher (250):
ABCC1 ABL2 ACSL1 ACSL4 ADGRE5 ADO AGFG1 AGPAT5 AKT1S1 ALAS1 ANKRD13A ANKRD52 ANXA1 APOO ARHGAP18 ARL4A ARL8B ATAD3B ATF3 ATP11A ATP6V1A ATR BAALC BACH1 BCL3
BHLHE41 BLTP3A BMAL2 BZW2 C1orf198 C1orf226 CASP7 CBLN3 CCDC85A CCL3 CCL4L2 CCR7 CCRL2 CCSER2 CD44 CD58 CFLAR CHUK CLCF1 CLDN12 CLEC4E CNOT4 COPS7A CPAP CPEB2
CRIM1 CRYBG1 CTNNB1 CTNND2 CYB5B CYBB CYC1 CYP27B1 DCUN1D1 DDI2 DDX52 DKC1 DTX4 EDEM3 ELF4 ELL2 ENPP2 ENTHD1 EPB41L3 EPOP EREG EXT1 FAR2 FBXL12 FBXW5
FLVCR2 FPGS FZD7 G0S2 G3BP1 GCLM GEMIN5 GOLT1B GP1BA GPD2 GPR153 GREM1 GRINA GSAP HIC1 HINT3 HIPK2 HLA-K HLX HMGA1 HSPB1 IKBKE IL17RA IL4R IL7
IPPK ITPR1 KHNYN KIAA0513 KIAA1191 KIF1B KLHL6 KMO KYNU LAMB1 LEPROT LHFPL6 LMO4 LONRF1 LPCAT3 LRCH1 LRP12 LRRC3 LRRFIP2 MAML2 MAOA MAP3K11 MAP7D1 MBNL1 MDFIC
METTL1 MICALL2 MMP14 MOB1A MREG MSANTD3 MSC MTFP1 MTMR6 MYC NAA15 NAB1 NCF1C NDP NDUFB3 NFE2L2 NFE2L3 NFIL3 NFKBIA NFKBIE NFKBIZ NMT2 NPLOC4 NR1H3 NUP153
NUP62 OTUD4 OXSR1 PACSIN2 PAPSS1 PDCL PDSS1 PEDS1 PIGW PITPNB PLCB4 PLEKHM3 PLIN3 PLPP3 PPARGC1B PPP1R15A PPP6R3 PPRC1 PRKCH PSKH1 PTPN12 PTPRE RABL3 RAP1B RASAL2
RASGEF1B RAVER1 RBM47 RDX RFTN1 RHBDF2 RHOQ RILPL2 RND3 ROCK1 RP11-108K14.8 RPS27L SAMTOR SDCBP SDHD SEH1L SERTAD3 SGPL1 SGTB SH3PXD2B SIGLEC14 SLC12A8 SLC16A1 SLC16A6 SLC1A3
SLC31A1 SLC35E3 SLC41A2 SLC43A3 SLK SMAP2 SMPD2 SP140L SRC SRFBP1 ST3GAL1 STAM2 SYPL1 TAF4B TBC1D17 TCF7L2 TFEB TFG TGM2 TICAM1 TJP1 TLE1 TMEM138 TMEM87B TNFAIP3
TNS3 TRAF2 TRIM16 TSLIG3A TSN TSPAN14 TTLL4 TTPAL TXLNA TXLNB TXN UBE2E2 UBE2E3 UBTD2 USP12 VGLL4 VOPP1 WDFY1 WWC1 ZBTB43 ZC3H12C ZC3H7B ZFAND3 ZNF268 ZNF844

Down-regulated or lower (249):
LZTFL1, ALAD, SCAMP5, RPA1, GGTA1P, DGKD, SACM1L, PYGL, ENC1, PEAK3, MBNL2, ALDOC, UACA, CASD1, CCDC149, FAM13A, S100A4, HCLS1, NOMO2, CEP131, ITGA9, GNPDA1, RGS2, BTD, PCED1B,
NOMO1, NUDT1, MRO, GLUD1, EMC10, FXYD5, SIDT1, FNDC3A, SESN1, TGFBR1, CDKN1B, MRC1, SRGAP3, TSPYL1, RNF166, SNX18, CERKL, KRABD3, CABLES1, ULK3, EVI2A, SSH2, DDHD2, CERS6, DISP1,
GPR34, LDLRAD4, SLC18B1, GPRC5B, PFKFB2, TTC7A, TESK2, KLHL13, RASGRP4, CTD-2370N5.3, ADORA2B, ARRB2, GAS6, CBX1, ZBED3, TMEM245, CLEC3B, CTIF, CHMP7, CAMK2G, MS4A6A, TDP1, CORO1A, ZNF10, ITGA4,
ARL5A, SERPINF2, PLA2G15, NUCKS1, PSIP1, MS4A4A, ERLIN2, RP11-106M3.2, RBP7, NCBP2, CCL28, SSR4, OSGEP, CHID1, HFE, CPD, SAP30, PPP3CA, GATM, PSRC1, ANKS1A, GAL3ST4, SLC40A1, RMND5A, FAM219B,
IL16, METTL9, IRAG2, MPPE1, PIK3R1, ZNF467, TXNDC5, PGM1, HLTF, PELI3, MAST3, ALDH6A1, AP2A2, STX10, GARRE1, MFNG, HOMER3, NGRN, RRM2B, AGO2, SCAP, SLC12A6, ARHGAP6, SPINT2, PIGO,
EHD3, MAF, RAB1A, PAQR7, GOLGA2, RAB3D, FES, GDPD1, MAPK3, NOMO3, SPATA7, H2AZ2, GNG7, HADH, PALD1, KDELR2, FLI1, SUMF2, HMG20A, F13A1, FOLR2, DENND11, VPS54, INIP, CEP120,
CTNNBIP1, FBLN5, PDXDC1, ANKH, PDE7B, ARHGAP9, ARHGAP19, SNX24, DNM3, NCF4, ADISSP, ZBTB18, MYOT, CD37, SEMA6B, SLC4A7, ACBD5, CYB561D2, DCAF12, LAT2, TMEM86A, CYBRD1, PRR5L, INKA2, ASRGL1,
PLGLB2, MAML3, FBXO21, CROCC, MYO18A, PAM, RUNX3, RGS18, FAHD2B, GPCPD1, LINGO3, CREM, DOK2, NAPRT, DNASE2, POFUT1, CHST14, METRNL, RNF125, S1PR1, HSP90B1, TMC8, WDR17, POLR2M, MS4A7,
EIF4EBP2, PORCN, TAF12, TPRG1L, AP1B1, MEF2C, TMEM71, CACNA2D3, BRI3BP, PDK2, DEF6, NLRP1, TRIB3, SEZ6L, TSPYL2, RPRD2, GHDC, SNX13, LMTK1, SH3KBP1, DCPH1, HGF, RASSF1, ZCCHC24, ARL3,
UBE2W, ATP8B4, JAML, OSBPL7, HERPUD1, COPS8, DGKA, TBC1D4, ACP3, SIGIRR, RGS14, MAP4K1, AFG3L1P, NUCB2, DGCR6L, XBP1, MPPED2, RHOU, MYO1A, TRIM45, TNFSF12-TNFSF13, TMEM41A, MYO7A, FAXDC2

Study: GSE155719
